# diloxanide

Organism: Homo sapiens
Source: DSigDB
Evidence: expression signature from Connectivity Map microarrays

Up in HL60 cells (7):
- DSPP (dentin sialophosphoprotein)
- HLA-DPA1 (major histocompatibility complex, class II, DP alpha 1)
- HOXD13 (homeobox D13)
- HPR (haptoglobin-related protein)
- MAP9 (microtubule associated protein 9)
- NRXN3 (neurexin 3)
- TJP3 (tight junction protein 3)

Down in MCF7 cells (2):
- CFDP1 (chromatin remodeling protein CFDP1)
- TRMT2B (tRNA methyltransferase 2B)

Up in MCF7 cells (4):
IFIT1, IFITM1, IRF9, OAS1

Down in PC3 cells (2):
N4BP2L2, TRMT2B

Up in PC3 cells (3):
AP1S1, CSTF2T, PIP5K1A
